Organism: Homo sapiens
Source: Enrichr library LINCS L1000 Chem Pert
Set type: genes differentially expressed after treatment with a drug or compound
Resource: https://clue.io/

Up-regulated or higher (43):
ZZEF1, ADH5, ALDH18A1, ZSCAN12, C2CD5, CBLL1, CCL25, XBP1, NRG1, HSPH1, TMEM230, DSG2, APMAP, SORBS3, CDH3, GRID2, JUN, CDC14B, GNB5, CD40, CHRDL1, ERLIN1, ITCH, NOTCH1, RBM15B,
MVB12B, COPS7B, CYP2J2, CA12, CDHR1, HLA-DRA, NAXD, IGHM, FRZB, POLG2, TBC1D31, DRD2, ARHGAP28, MNAT1, NHLRC2, ASRGL1, GAPDH, DPF2

Down-regulated or lower (20):
CCDC144A, SMNDC1, NRF1, ELK4, EED, ASGR1, CSGALNACT2, DSP, TUBB6, CMA1, NPR2, PLS1, BAZ2A, AHCYL2, ATP5MJ, ASIP, ALOX5, ATXN7L1, SLC35F2, ATF7IP

Gene list: CPC010 VCAP 6H-BRD-K65955264-10.0
